# Ritodrine

Organism: Homo sapiens
Source: Enrichr library LINCS L1000 Chem Pert Consensus Sigs
Set type: genes differentially expressed after treatment with a drug or compound
Resource: https://maayanlab.cloud/sigcom-lincs/#/Download

Up-regulated or higher (245):
A2M, ABCA8, ABCC10, ABCC5, ABCG2, ACP5, ACTR2, ADA2, ADAM28, ADAMDEC1, ADAT1, AEBP1, AKR1B1, AMD1, AMIGO2, ANKRD49, ANOS1, ANP32A, ANXA1, APOC1, APOC2, ARMCX1, ARMCX6, ASB8, BASP1,
BCL11B, BCLAF1, BEX4, BMI1, C1QA, C3, CADM1, CAND1, CAPG, CASD1, CASP10, CAV1, CCL19, CCL2, CCL20, CCNA2, CCNB1, CD2, CD38, CD3D, CD3E, CD40, CDK1, CDS1, CHIT1,
CKB, CNIH4, CNPY3, COCH, COMMD3, CPE, CSGALNACT1, CSRP1, CSTA, CTPS1, CTSS, CTSZ, CWH43, CXCL10, CXCL11, CXCL5, CXCL9, DBF4, DDX21, DDX39A, DEGS1, DEPTOR, DLC1, DNAJC9, DNM1L,
DPP8, EIF5A, EMP3, ESR1, FADS1, FAM234B, FBXL5, FBXO28, FCER1G, FEN1, FGL2, FOSB, FPR3, FSD1, FST, FYB1, G3BP1, GATA2, GCLC, GPATCH8, GPER1, GPNMB, GPX3, GTPBP8, GZMK,
HMGB1, HOXB13, HSPG2, ID1, ID4, IDO1, IFRD2, IGFBP5, IKBKE, IL32, INHBA, IPO13, IPO5, ITGA6, ITGB1BP1, ITGB2, IVNS1ABP, KCTD12, KDM5D, KLK3, KMO, KPNA3, KRT15, KYNU, LAP3,
LGALS2, LPAR6, LTF, LUM, LXN, LYZ, M6PR, MAN2A1, MAP3K5, MAP4K3, MAP7, MCM10, MCUB, MED21, MET, MIOS, MMP7, MMP9, MPZL2, MS4A6A, MSMB, NDFIP1, NEFH, NELL2, NETO2,
NIPSNAP2, NNMT, NR3C1, NUP107, NUP50, NVL, OPN3, P4HA1, PALLD, PCP4, PDSS1, PGGHG, PHC1, PKIA, PLK2, PLOD2, PLXNC1, PMEPA1, PNKP, POLR3E, PRAME, PRPF4, QPCT, RAB4A, RAD51C,
RALB, RARRES2, RASA1, RFC3, RNH1, RPL10, RPS4Y1, RPS6KC1, RRM2, RRS1, RUFY3, S100A8, SC5D, SDC2, SELENOT, SERPINE2, SERPINF1, SERPING1, SFRP4, SGK1, SHTN1, SIDT1, SIRT3, SLC16A1, SLC25A14,
SLC25A46, SLC33A1, SLC47A1, SLC6A15, SPARC, SPART, SPP1, SRP72, SRSF7, ST6GALNAC5, STEAP1, STIMATE, STOM, STUB1, SULF1, SUN1, TAGLN, TAGLN3, TARP, TCEAL9, TFPI2, TGM2, THAP12, TIGAR, TIMP3,
TMEM106C, TMEM126B, TMEM158, TOR1AIP1, TOX3, TRAPPC3, TSPAN7, TSPYL5, TXNDC9, TYROBP, UBP1, UCHL5, USP48, USPL1, VLDLR, YBX3, ZBED2, ZDHHC4, ZNF266, ZNF532

Down-regulated or lower (247):
EXT1, PLEKHM1, SERF2, NEBL, PDZK1, IER5, PUF60, ASS1, TST, ISG15, ANXA6, ITM2C, SMAD2, SRD5A1, LIF, PRSS12, AKR7A2, MSLN, E2F2, TGFBR3, IFI44L, MAMLD1, DAXX, FGB, U2AF1,
FXYD3, DTX4, PPBP, EPHB3, TPBG, RAB11FIP1, PELI1, CXCL1, EGFL6, MYOF, HMGCS2, SH3YL1, ADIRF, PID1, MME, CTSE, VTN, METRN, UBA1, SPRR2B, BST2, BTG1, EGR3, MX1, FMO1,
CFDP1, AHCYL1, OXTR, IFI27, BIN1, NMU, IFIH1, MT1F, CFD, IFITM1, COL5A2, DEFB1, JUND, ICAM1, MT1E, OAS1, CLIP2, PAX5, MT1H, CDYL, PARP12, PTX3, DHRS2, ASPA, MBP,
MAGEA3, APOLD1, PPARG, PLAGL1, CAMK1D, S100A14, PODXL, MT1HL1, TFF3, SLC26A3, MT1X, MICB, IRF7, EVA1B, PLCE1, GATA6, F3, IFI6, SEMA5A, MVP, SPINK1, PRODH, AGPAT2, TMPRSS4, POR,
FGFR1, IGFBP2, CYP4B1, OAS2, PPL, PROM1, UQCRH, RRAS2, IFI35, IFIT3, MGLL, STC2, GDF15, ANPEP, ECM1, SLC67A1, SLC16A6, EMP1, IL17RB, DAAM1, PDGFRA, INSR, MID1, MATN2, RRAGD,
HSD17B2, JUP, OAS3, SPON2, DIP2C, PIP5K1B, CEACAM5, PNPLA3, IER3, CLTB, RBM42, HLA-A, GNAI1, CREB3L1, GAB2, PMVK, SNAP25, LMO3, HPSE, JMJD1C, SERPINA1, SDC4, AREG, MYLK, RAB25,
COL14A1, MAPKAPK2, GSTZ1, CLIC3, MT2A, OLFML3, MAGEA6, POLR2I, IER2, ERGIC3, LY6E, EIF4EBP1, EIF2S3, FGFR3, PFKL, ZNF91, PF4, TNNT1, FGG, PLPP2, SERPINB4, TFPI, TMSB15A, UPK3B, SCGB2A1,
TCN1, PHLPP1, IFIT2, CLDN3, BPHL, PI3, ANK2, MUC2, EPHB2, SNX11, MDK, CTSV, WLS, DYNLL1, CPT1A, ALDH3B2, HPGD, SPINT1, KRT19, IFIT1, S100A2, KLK6, MAL, ANO1, IFITM3,
BLNK, AMDHD2, HSPA8, HERC5, PDZD2, STAP2, SERPINA6, ADO, PAPSS2, AK4, F13A1, COL3A1, RAP2A, APLP1, TRIP6, RIMBP2, S100A7, SPINK5, SH2B2, TYRP1, TMEM259, DKK1, ADGRE5, RGS3, PRDX2,
ADH1C, PEPD, DDAH2, UBE2H, BCL3, RASSF2, QPRT, APBB2, CPNE1, CD72, MPST, SCAND1, F2RL1, CRABP2, OASL, MX2, GYPC, HEPH, HLA-B, HIP1R, RAMP1, PTPRN2
